Organism: Homo sapiens
Source: Enrichr library LINCS L1000 Chem Pert
Set type: genes differentially expressed after treatment with a drug or compound
Resource: https://clue.io/

Up-regulated or higher (117):
- NAV2 (neuron navigator 2)
- OGT (O-linked N-acetylglucosamine (GlcNAc) transferase)
- EIF4B (eukaryotic translation initiation factor 4B)
- DMAC2L (distal membrane arm assembly component 2 like)
- PLN (phospholamban)
- IMPDH2 (inosine monophosphate dehydrogenase 2)
- IRS2 (insulin receptor substrate 2)
- NPIPA1 (nuclear pore complex interacting protein family member A1)
- XIST (X inactive specific transcript)
- MAFF (MAF bZIP transcription factor F)
- SLC34A2 (solute carrier family 34 member 2)
- LETMD1 (LETM1 domain containing 1)
- LGALS3 (galectin 3)
- ATF4 (activating transcription factor 4)
- TMC5 (transmembrane channel like 5)
- RPS6KA2 (ribosomal protein S6 kinase A2)
- NPC1 (NPC intracellular cholesterol transporter 1)
- CELF2 (CUGBP Elav-like family member 2)
- ANKRD10 (ankyrin repeat domain 10)
- ASS1 (argininosuccinate synthase 1)
- SQSTM1 (sequestosome 1)
- HDAC9 (histone deacetylase 9)
- IDE (insulin degrading enzyme)
- RPL26 (ribosomal protein L26)
- CCNB1IP1 (cyclin B1 interacting protein 1)
- TSC22D1 (TSC22 domain family member 1)
- NUPR1 (nuclear protein 1, transcriptional regulator)
- CRISP3 (cysteine rich secretory protein 3)
- MTA1 (metastasis associated 1)
- RPL28 (ribosomal protein L28)
- KCNN4 (potassium calcium-activated channel subfamily N member 4)
- RABGGTB (Rab geranylgeranyltransferase subunit beta)
- PGLS (6-phosphogluconolactonase)
- TFPI2 (tissue factor pathway inhibitor 2)
- MGLL (monoglyceride lipase)
- LGR5 (leucine rich repeat containing G protein-coupled receptor 5)
- NMRK1 (nicotinamide riboside kinase 1)
- ITPR3 (inositol 1,4,5-trisphosphate receptor type 3)
- RPL22 (ribosomal protein L22)
- HMGA1 (high mobility group AT-hook 1)
- EPS8 (EGFR pathway substrate 8, signaling adaptor)
- LONP2 (lon peptidase 2, peroxisomal)
- SWAP70 (switching B cell complex subunit SWAP70)
- MLPH (melanophilin)
- TRAF5 (TNF receptor associated factor 5)
- STX1A (syntaxin 1A)
- UFM1 (ubiquitin fold modifier 1)
- GDF15 (growth differentiation factor 15)
- MXI1 (MAX interactor 1, dimerization protein)
- CTSK (cathepsin K)
- STS (steroid sulfatase)
- OPTN (optineurin)
- CDK7 (cyclin dependent kinase 7)
- IGBP1 (immunoglobulin binding protein 1)
- ACTG2 (actin gamma 2, smooth muscle)
- TPP1 (tripeptidyl peptidase 1)
- BHLHE41 (basic helix-loop-helix family member e41)
- VPS51 (VPS51 subunit of GARP complex)
- CTSS (cathepsin S)
- MYOF (myoferlin)
- DDIT3 (DNA damage inducible transcript 3)
- NOP53 (NOP53 ribosome biogenesis factor)
- IGF2R (insulin like growth factor 2 receptor)
- LPIN1 (lipin 1)
- TAF1D (TATA-box binding protein associated factor, RNA polymerase I subunit D)
- MGAT4B (alpha-1,3-mannosyl-glycoprotein 4-beta-N-acetylglucosaminyltransferase B)
- SFRP4 (secreted frizzled related protein 4)
- ZNF277 (zinc finger protein 277)
- WDR45 (WD repeat domain 45)
- NEAT1 (nuclear paraspeckle assembly transcript 1)
- ZNF91 (zinc finger protein 91)
- GOLGA8B (golgin A8 family member B)
- CD24 (CD24 molecule)
- OXA1L (OXA1L mitochondrial inner membrane insertase)
- CEBPB (CCAAT enhancer binding protein beta)
- AHNAK2 (AHNAK nucleoprotein 2)
- MMP3 (matrix metallopeptidase 3)
- PTPRO (protein tyrosine phosphatase receptor type O)
- DNAJB2 (DnaJ heat shock protein family (Hsp40) member B2)
- TMEM158 (transmembrane protein 158)
- DIAPH2 (diaphanous related formin 2)
- ABHD11 (abhydrolase domain containing 11)
- MET (MET proto-oncogene, receptor tyrosine kinase)
- PKD1P1 (polycystin 1, transient receptor potential channel interacting pseudogene 1)
- EIF3D (eukaryotic translation initiation factor 3 subunit D)
- CD44 (CD44 molecule (IN blood group))
- FHL2 (four and a half LIM domains 2)
- AKT3 (AKT serine/threonine kinase 3)
- RSL1D1 (ribosomal L1 domain containing 1)
- PTEN (phosphatase and tensin homolog)
- PLCB4 (phospholipase C beta 4)
- CD55 (CD55 molecule (Cromer blood group))
- C14orf132 (chromosome 14 open reading frame 132)
- PDE4DIP (phosphodiesterase 4D interacting protein)
- CCN3 (cellular communication network factor 3)
- RSRP1 (arginine and serine rich protein 1)
- PDZRN3 (PDZ domain containing ring finger 3)
- LGALS4 (galectin 4)
- GATAD1 (GATA zinc finger domain containing 1)
- CSNK2A2 (casein kinase 2 alpha 2)
- SNHG32 (small nucleolar RNA host gene 32)
- SOD2 (superoxide dismutase 2)
- KLF5 (KLF transcription factor 5)
- VPS13C (vacuolar protein sorting 13 homolog C)
- PRUNE2 (prune homolog 2 with BCH domain)
- GREM1 (gremlin 1, DAN family BMP antagonist)
- NPDC1 (neural proliferation, differentiation and control 1)
- ANXA4 (annexin A4)
- TMEM63A (transmembrane protein 63A)
- NT5E (5'-nucleotidase ecto)
- MAFB (MAF bZIP transcription factor B)
- EIF2S3 (eukaryotic translation initiation factor 2 subunit gamma)
- RGS10 (regulator of G protein signaling 10)
- RPL36 (ribosomal protein L36)
- EIF3G (eukaryotic translation initiation factor 3 subunit G)
- DDAH1 (dimethylarginine dimethylaminohydrolase 1)
- CP (ceruloplasmin)

Down-regulated or lower (95):
DDIT4 SPRR1A CRLF1 CD9 SNRPG DLGAP5 HOXC6 ASF1A CTSC PCNA AK4 PLOD2 CCNA2 TMPO PRKCB CDC42 H2AZ1 NSL1 KRT5 ARHGEF6 S100A9 CA2 UCHL1 KPNA2 SPRR1B
SPARC RRM2 PGK1 NHERF1 H2AZ2 PLAC8 LSM1 S100A8 LMNB1 KIF14 TYMS MLLT11 ABAT AKR1C3 EFHD1 DSP POLE2 RGS2 SNRPB TUBB6 CYB5A ANP32E COX17 CCNF ITM2A
MYCBP CXCR4 CSRP2 PRDX1 NES KRT6A AKR1C2 ARHGDIB CDC25A COL3A1 CCNB1 AQP3 TBC1D9 LY6D NTS FGFR3 GINS1 PCK1 TNFAIP8 CSTA FABP5 ALDOC CDK1 MCM10 UBE2S
DTL MELK SELENOT MYBL2 IGFBP2 AKR1C1 RIT1 TSPAN13 COL1A1 TUBB2A CCND3 FSTL1 H4C3 RBP1 AURKA H2AX KIF20A JPT1 PDZK1 ACAT2

Gene set: LJP005 A375 24H-NVP-BEZ235-10
